Organism: Homo sapiens
Source: Harmonizome dataset Tahoe Therapeutics Tahoe 100M Perturbation Atlas
Set type: drug perturbation
Association: gene-drug perturbation associations by differential expression of gene following drug perturbation
Measurement: gene expression by RNA-seq

Increased expression (100):
- IGFBP3 (insulin like growth factor binding protein 3)
- EXT1 (exostosin glycosyltransferase 1)
- GAPDH (glyceraldehyde-3-phosphate dehydrogenase)
- ASPH (aspartate beta-hydroxylase)
- B2M (beta-2-microglobulin)
- CD44 (CD44 molecule (IN blood group))
- FTL (ferritin light chain)
- TMSB10 (thymosin beta 10)
- ZSWIM6 (zinc finger SWIM-type containing 6)
- PLOD2 (procollagen-lysine,2-oxoglutarate 5-dioxygenase 2)
- DCBLD2 (discoidin, CUB and LCCL domain containing 2)
- MT2A (metallothionein 2A)
- TPT1 (tumor protein, translationally-controlled 1)
- VCL (vinculin)
- NAV2 (neuron navigator 2)
- PDLIM5 (PDZ and LIM domain 5)
- RPL23 (ribosomal protein L23)
- MYH9 (myosin heavy chain 9)
- HLA-B (major histocompatibility complex, class I, B)
- PDE4D (phosphodiesterase 4D)
- SP100 (SP100 nuclear body protein)
- PALM2AKAP2 (PALM2 and AKAP2 fusion)
- INTS6 (integrator complex subunit 6)
- RPS8 (ribosomal protein S8)
- RPL37A (ribosomal protein L37a)
- HIVEP2 (HIVEP zinc finger 2)
- RPS19 (ribosomal protein S19)
- KYNU (kynureninase)
- RPL31 (ribosomal protein L31)
- RPL12 (ribosomal protein L12)
- RNF213 (ring finger protein 213)
- KCNMA1 (potassium calcium-activated channel subfamily M alpha 1)
- MX1 (MX dynamin like GTPase 1)
- ABL2 (ABL proto-oncogene 2, non-receptor tyrosine kinase)
- UBC (ubiquitin C)
- HDAC9 (histone deacetylase 9)
- IFI44L (interferon induced protein 44 like)
- PARP14 (poly(ADP-ribose) polymerase family member 14)
- TFPI2 (tissue factor pathway inhibitor 2)
- HSP90AA1 (heat shock protein 90 alpha family class A member 1)
- HNRNPA2B1 (heterogeneous nuclear ribonucleoprotein A2/B1)
- RPL19 (ribosomal protein L19)
- RPS27A (ribosomal protein S27a)
- RPS20 (ribosomal protein S20)
- TFPI (tissue factor pathway inhibitor)
- HSP90B1 (heat shock protein 90 beta family member 1)
- OSMR (oncostatin M receptor)
- GPC6 (glypican 6)
- APOL1 (apolipoprotein L1)
- S100A10 (S100 calcium binding protein A10)
- CREB5 (cAMP responsive element binding protein 5)
- RPL7 (ribosomal protein L7)
- RPL26 (ribosomal protein L26)
- RPS17 (ribosomal protein S17)
- SMAD3 (SMAD family member 3)
- RPS13 (ribosomal protein S13)
- MCL1 (MCL1 apoptosis regulator, BCL2 family member)
- SAMD4A (sterile alpha motif domain containing 4A)
- RPS12 (ribosomal protein S12)
- RIGI (RNA sensor RIG-I)
- RPLP1 (ribosomal protein lateral stalk subunit P1)
- ALCAM (activated leukocyte cell adhesion molecule)
- AHNAK (AHNAK nucleoprotein)
- RPLP2 (ribosomal protein lateral stalk subunit P2)
- VIM (vimentin)
- IFITM3 (interferon induced transmembrane protein 3)
- STAT1 (signal transducer and activator of transcription 1)
- IMMP2L (inner mitochondrial membrane peptidase subunit 2)
- RPL37 (ribosomal protein L37)
- MYO1E (myosin IE)
- SFTPA2 (surfactant protein A2)
- RPL28 (ribosomal protein L28)
- LOXL2 (lysyl oxidase like 2)
- SEMA4A (semaphorin 4A)
- EGFR (epidermal growth factor receptor)
- HSPA5 (heat shock protein family A (Hsp70) member 5)
- KIRREL3 (kirre like nephrin family adhesion molecule 3)
- ABTB2 (ankyrin repeat and BTB domain containing 2)
- IFI6 (interferon alpha inducible protein 6)
- SHB (SH2 domain containing adaptor protein B)
- RPL34 (ribosomal protein L34)
- LGALS1 (galectin 1)
- RPS23 (ribosomal protein S23)
- CRY1 (cryptochrome circadian regulator 1)
- SOD2 (superoxide dismutase 2)
- RPL9 (ribosomal protein L9)
- LRRFIP1 (LRR binding FLII interacting protein 1)
- IFIT3 (interferon induced protein with tetratricopeptide repeats 3)
- HLA-A (major histocompatibility complex, class I, A)
- RPL35 (ribosomal protein L35)
- RPS4X (ribosomal protein S4 X-linked)
- CA12 (carbonic anhydrase 12)
- GOLGB1 (golgin B1)
- RPL36 (ribosomal protein L36)
- DOCK5 (dedicator of cytokinesis 5)
- EIF1 (eukaryotic translation initiation factor 1)
- HLA-C (major histocompatibility complex, class I, C)
- RPL38 (ribosomal protein L38)
- RPL35A (ribosomal protein L35a)
- RPS6 (ribosomal protein S6)

Decreased expression (100):
MDM2, ZCCHC7, POTEF, GLS2, ABCA1, NAMPT, PABPC1, PTBP3, ATP13A3, SERPINE1, NR3C1, BIRC6, KMT2C, SRPK2, EPS8, WDR43, SBF2, PALS2, PRRC2C, GARS1, UGCG, ADAM10, TXNRD1, TTC3, MAP3K2,
DLG1, PLK2, VCAM1, ZFP36L1, SPAG9, PPP1R15B, STOM, DYRK1A, SCFD2, GOLGA4, USP3, PRRC1, EML4, HYCC2, MARCHF6, ACBD3, NUCKS1, MINDY2, SPARC, BAZ2A, LUC7L2, WAC, SF3B1, QKI, KLHDC10,
LUC7L3, ANKRD10, RIC1, KMT2E, IARS1, GDF15, NPEPPS, UBE2D2, PTMA, CELF1, UBE2G1, PIK3C2A, NOP58, ASH1L, BAZ1B, CDK13, ARID4B, THOC2, CCNL1, FRMD4A, PFN1, NUFIP2, RAP1B, MTDH, CSF1,
MKLN1, RBPJ, RBM39, CMSS1, HELZ, IBTK, CREB3L2, ZFAND3, LITAF, RALA, TOP2A, ANAPC5, LTN1, SKAP2, ANKRD17, PSME4, ATP1B1, MAP1B, ANKRD11, AFTPH, NAP1L4, AKT3, CCT6A, PLEKHB2, XPO1

Gene list: LY-2584702 (tosylate salt)_A498
LY-2584702 (tosylate salt) perturbation in A498 cell line (Tahoe Therapeutics)
